Set: BB-14-KA05_10uM
Species: Homo sapiens
Database: Harmonizome dataset NIBR DRUG-seq U2OS MoA Box Gene Expression Profiles
Description: Dose=10uM, Droxidopa, Norepinephrine Precursors targeting ADRA1D, ADRA1B, ADRA2A, ADRA2B, ADRA2C, ADRB1, ADRB2, ADRB3 (Novartis, 92974)
Link: https://pubchem.ncbi.nlm.nih.gov/compound/92974
Set type: drug perturbation
Association: gene-drug perturbation associations by differential expression of gene following drug perturbation
Measurement: gene expression by RNA-seq

Increased expression (32):
MYL6, NPC2, ATP6V0B, RPS3, HDAC5, TRAP1, GUK1, CRYAB, PXMP2, RPS9, TNNI3, ATP5F1B, LSM7, RPS16, PFDN5, MYL2, TMEM160, RBM8A, PTP4A3, CST3, ITGB5, RPS27A, FAU, RPLP2, UFD1,
UBA52, CD63, RPS11, RNASEK, SMIM29, RHOC, IFITM3

Decreased expression (11):
- YBX3 (Y-box binding protein 3)
- ATF4 (activating transcription factor 4)
- RNPS1 (RNA binding protein with serine rich domain 1)
- TARDBP (TAR DNA binding protein)
- PFDN1 (prefoldin subunit 1)
- LSM12 (LSM12 homolog)
- WDR45B (WD repeat domain 45B)
- PARD3 (par-3 family cell polarity regulator)
- HNRNPA2B1 (heterogeneous nuclear ribonucleoprotein A2/B1)
- BNC2 (basonuclin zinc finger protein 2)
- RBL1 (RB transcriptional corepressor like 1)
